Organism: Rattus norvegicus
Source: Enrichr library TG GATES 2020
Set type: genes differentially expressed in rat or human cells and tissues after a compound
Resource: https://toxico.nibiohn.go.jp/english/

Genes (1372):
2610008E11Rikl, 6430548M08Rikl, Aadac, Aarsd1, Abca1, Abca8a, Abcb1a, Abcb9, Abcc4, Abcc6, Abce1, Abcg1, Abhd1, Abhd8, Abi3bp, Acacb, Acad10, Acadsb, Ackr3, Ackr4, Acot3, Acot4, Acox3, Acsl1, Acss2,
Actl6a, Acy3, Acyp1, Acyp2, Adam11, Adamts7, Adamts9, Adcy4, Adgre5, Adgrl4, Adgrv1, Adh1c, Adhfe1, Adipor2, Adrm1, Adss1, Aebp2, Aen, Agmo, Ahnak, Ahsa1, Aifm2, Aimp1, Aimp2, Ak6,
Akap12, Akap8l, Akr1c3l1, Akr7a3, Alas1, Aldh1a2, Aldh1a3, Aldh1b1, Aldh4a1, Aldh5a1, Alg8, Alyref, Amacr, AMD2, Anapc15, Anapc2, Ankrd10, Ankrd44, Ano7, Anp32b, Anp32e, Anpep, Anxa7, Ap1s2, Ap1s3,
Apex1, Apmap, Apob, Apobec1, Apol7a, Arel1, Por, Arhgap11a, Arhgap19, Arhgap32, Arl6ip1, Arpp19, Arrdc4, Asf1a, Asf1b, Aspg, Aspm, Atad2, Atad3a, Atad5, Atosa, Atp1b1, Atp2b2, Atp5if1, Atp6v1d,
Atp6v1g1, Atp8b4, Atr, Atrn, Atrnl1, Aunip, Aurka, Aurkb, Avpi1, Axl, B4galnt1, Baiap2l1, Bambi, Bard1, Bbs5, BCL2A1A, Bcl2l11, Bcl7c, Bcs1l, Bdh1, Bex3, Bgn, Birc5, Bkgd, Blm,
Bmf, Bmp4, Bmp5, Bmyc, Bola3, Bop1, Bpnt1, Brca1, Bub1, Bub1b, Bub3, Bud23, Bysl, Bzw2, C10h5orf15, C18h18orf54, C1h9orf40, C1qbp, C1rl, C1S1, C2cd2, C2h1orf162, C2h4orf46, C4bpb, C5h1orf50,
Ca2, Ca3, Ca5a, Cables1, Cacybp, Calml4, Cant1, Caprin2, Carhsp1, Casp12, Casp3, Cavin3, Cbx5, Cc2d1b, Ccar1, Ccdc117, Ccdc28a, Ccdc34, Ccdc68, Ccdc80, Ccl24, Ccl6, Ccna2, Ccnb1, Ccnb2,
Ccne1, Ccne2, Ccnf, Ccng1, Ccnl2, Cct2, Cct3, Cct4, Cct5, Cct6a, Cct7, Cct8, Cd1d1, Cd53, Cd83, Cdc20, Cdc25b, Cdc27, Cdc45, Cdca2, Cdca3, Cdca5l1, Cdca7, Cdca8, Cdk14,
Cdk2, Cdk2ap1, Cdk5rap2, Cdkn1a, Cdkn2c, Cdkn2d, Cdkn3, Cdr2, Cdt1, Cebpb, Cela1, Cemip, Cenpe, Cenpf, Cenpi, Cenpk, Cenpl, Cenpm, Cenpn, Cenpq, Cenpt, Cenpw, Cep164, Cep170, Cep20,
Cep41, Cep44, Cep57l1, Cep76, Cep78, Cetn2, Cgn, Cgref1, Chaf1a, Chaf1b, Chchd5, Chchd6, Chdh, Chek1, Chek2, Chic1, Chordc1, Chpt1, Chtf18, Ciao2b, Cib2, Cidec, Cimap1b, Cisd2, Cited2,
Cited4, Cks1b, Cks2, Clcn5, Clcn6, Cldn25, Clip2, Cln6, Cltb, Cmas, Cmc2, Cmss1, Cmtm6, Cmya5, Cnih4, Col14a1, Col18a1, Col1a2, Col6a3, Copg2, Cops3, Coq10a, Coq8a, Coro1a, Cpa3,
Cpne8, Cpq, Cpsf6, Creg1, Crem, Crim1, Crybg2, Cryl1, Csad, Cse1l, Csrp2, Cstf3, Cstpp1, Ctf1, Ctla2a, Ctps1, Ctr9, Ctsl, Cuedc2, Cxcl1, Cxcl12, Cxxc1, Cxxc5, Cyfip2, Cygb,
Cyp17a1, Cyp1a2, Cyp2a1, Cyp2c23, Cyp2d3, Cyp2d4, Cyp2j3, Cyp2t1, Cyp3a18, Cyp3a23-3a1, Cyp3a9, Cyp4a1, Cyp4a8, Cyp4f4, Cyp51, Cyp7a1, Cyp8b1, Daam1, Dab1, Dab2, Dapk1, Dazap1, Dck, Dclre1a, Dclre1b,
Dcph1, Dctpp1, Ddc, Ddhd1, Ddias, Ddx18, Ddx21, Ddx39a, Ddx39b, Dek, Dennd2a, Depdc1, Depdc1b, Desi1, Dhrs7b, Dhtkd1, Dhx30, Diaph3, Dimt1, Dipk2a, Dixdc1, Dlgap1, Dlgap5, Dnaaf9, Dnajb1,
Dnajc9, Dnm1l, Dnmt1, Dnph1, Donson, Dph3, Dpp7, Dpy30, Dscc1, Dsn1, Dtx3l, Dtymk, Dut, DYNLT1A, E2f1, E2f5, E2f8, Ebna1bp2, Echdc1, Echdc3, Ect2, Eed, Eef1b2, Eef1d, Eef1e1,
Eeig1, Efna5, Ehhadh, Eif1ad, Eif2a, Eif2s1, Eif3b, Eif3i, Eif4e3, Eloc, Elovl5, Emg1, Eml4, Emp1, Enc1, Enpp1, Epb41l1, Ephx1, Epm2aip1, Ercc6l, Erg28, Erh, Eri2, Esco2, Espl1,
Etv3, Exo1, Exosc2, Exosc7, Exosc8, Exph5, Extl1, Ezh2, Faap20, Fabp2, Fabp7, Fads1, Fads2, Fam110a, Fam117b, Fam216a, Fam53b, Fam72a, Fanca, Fancb, Fancd2, Fbln5, Fbn1, Fbxl5, Fbxo30,
Fbxo46, Fcer1g, Fcna, Fdft1, Fen1, Fga, Fgf1, Fgl2, Fgr, Fhip2a, Fhl2, Filip1l, Fkbp3, Fkbp4, Fkbp8, Flii, Fmo1, Pfas, Foxa3, Foxm1, Fstl1, Ftsj3, Fxr1, Fyb1, G2e3,
Gas2l3, Gask1b, Gata4, Gbp7, Gcdh, Gck, Gclc, Gclm, Gdf15, Gemin6, Gfra3, Gins1, Gins4, Gipc1, Gjd3, Gldc, Glrx2, Glrx3, Gls2, GM20498, Gm2a, GM44505, GM4961, GM50478, GM9833,
Gmfb, Gmnn, Gna14, Gnai3, Gne, Gnl3, Gnmt, Golgb1, Golm1, Got1, Gpatch11, Gpatch4, Gpr108, Gpr19, Gpr37, Gpsm2, Gpt2, Grtp1, Gse1, Gsn, Gsr, Gstcd, Gsta3, Gstm7, Gstp3,
Gstt2, Gtf2h1, Gtf3a, Gtse1, Gucy1b2, Gulo, H1f0, H2ax, H2az1, H3c1, Hacd1, Hace1, Hacl1, Hacl2, Hat1, Haus4, Haus5, Haus6, Haus7, Haus8, Hdgf, Hebp2, Helz2, Herpud1, Hes1,
Hes6, Hikeshi, Hirip3, Hlcs, Hltf, Hmcn1, Hmgcr, Hmgn2, Hmgn3, Hmmr, Hnrnpa1, Hnrnpa3, Homer2, Hpf1, Hpse, Hs2st1, Hscb, Hsd11b2, Hsdl2, Hsp90ab1, Hspa14, Hspa1a, Hspb8, Hspd1, Hspe1,
Hsph1, Htatip2, Hyi, Id4, Ifrd2, Ift27, Ift70b, Ift80, Ift88, Igfals, Igfbp2, Igll2, Igsf10, Igtp, Ihh, Ikbip, Il11ra1, Il18bp, Il1a, Il33, Il7r, Ilf2, Impdh2, Incenp, Inhba,
Inhbc, Inhbe, Ipo11, Ipo4, Ipo5, Ipo7, Ipp, Iqgap3, Irak1, Irf2bp2, Irgm2, Irs3, Isg20, Islr, Isyna1, Itgal, Itgb2, Itpa, Jam2, Jchain, Jmjd6, Jpt1, Katnbl1, Rerg, Elk3,
Kcnj15, Kiaa0040, Kiaa0586, Kif11, Kif14, Kif18a, Kif18b, Kif20a, Kif20b, Kif22, Kif23, Kifc1, KIS2, Klf10, Klf13, Klf2, Klf3, Klf6, Klrg1, Kmo, Kmt5a, Knstrn, Kntc1, Krt18, Krt19,
Krt87, L3mbtl3, Lamc1, Laptm5, Las1l, Lbhd2, Lcp1, Cdk1, Ldhd, Lgsn, Lhfpl1, Lifr, Lig1, Lims2, Lin54, Lin7a, Lin9, Lmna, Lmnb1, Lmnb2, Lnpk, LOC100909491, LOC100910558, LOC100911506, LOC100912602,
LOC102554796, LOC501038, LOC684841, Loxl2, Lpl, Lrat, Lrg1, Lrp1, Lrp3, Lrp5, Lrrc32, Lrrc8d, Lsm2, Lsm3, Lsm4, Lsm8, Lsp1, Luc7l1, Lurap1l, Lysmd2, Lysmd4, Macrod1, Mad2l1, Magohb, Mal2,
Map3k20, Map4k4, Mapk1, Marcks, Mat1a, Mat2a, Mbd3l1, Mbl1, Mboat1, Mbp, Mbtd1, Mcee, Mcf2l, MCHM2, Mcm3, Mcm4, Mcm5, Mcm6, Mcm7, Mcm8, Mcpt1, Mcrip2, Mcts2, Mdc1, Mdm2,
Me1, Mecr, Med30, Melk, MEMO1P1, Metrnl, Mfsd2a, Mgat4b, Mgme1, Mgmt, Mgst2, Mgst3, Mis18a, Mix23, Mki67, Mlec, Mmd2, Mme, Mmgt1, Mmp2, Mms22l, Mnd1, Morc4, Mospd3, Mpeg1,
Mphosph10, Mphosph8, Mreg, Mrpl12, Mrpl18, Mrpl49, Mrpl51, Mrpl55, Mrps12, Mrps18b, Mrps27, Mrps35, Mrto4, Msh2, Mtap, Mthfd1l, Mthfr, Mx2, Mxd3, Myh11, Dtnb, Myl4, Myl9, Mylip, Myo18a,
Mzt1, Naa10, Naa15, Naa40, Nap1l1, Napsa, Nasp, Nat8f4, Ncapd2, Ncapd3, Ncapg2, Ncaph, Ncaph2, Ncbp1, Ncln, Ndc1, Nde1, Ndrg2, Ndst1, Ndufaf4, Nectin2, Nedd9, Negr1, Neto2, Nfe2,
Cbfb, Niban2, Nid2, Nif3l1, Nipsnap1, Nme1, Nmral1, Nol3, Nol8, Nolc1, Nop16, Nop2, Nop56, Nop58, Nop9, Npas2, Nploc4, Nqo2, Nr3c1, Nrbp2, Nrep, Nrg1, Nrip1, Nsa2, Nsd3,
Nsdhl, Nsun2, Nt5c3b, Nt5dc1, Nt5dc2, Nt5e, Nucb2, Nucleolin, Nudcd2, Nudcd3, Nudt4, Nudt5, Nuf2, Nup107, Nup133, Nup155, Nup160, Nup205, Nup210, Nup35, Nup37, Nup43, Nup58, Nup85, Nup93,
Nusap1, Nxt1, Oaf, Oard1, Ocln, Odc1, Odf2l, Ola1, Olfml3, Olr59, Orc6, Orm1, Osbpl11, Osbpl3, Oscp1, Otc, P2rx7, P2ry14, P2ry2, Pa2g4, Pabpc1, Pabpc1l2a, Pabpc4, Pabpn1, Pak1ip1,
Palm2akap2, Palmd, Pam16, Paqr7, Paqr9, Parpbp, Pawr, Paxip1, Pbdc1, Pbk, Pcbp2, Pclaf, Pcmtd1, Pcmtd2, Pcna, Pdcd4, Pde2a, Pde4b, Pdgfra, Pdgfrb, Pdhx, Pdia5, Pdk2, Pdk4, Pdp2,
Pds5b, Pecam1, Pelo, Pfdn2, Pfdn4, Pfkfb1, Pfkp, Pgp, Pgrmc2, Phf20, Phf5a, Phf6, Phgdh, Phtf1, Pi4k2b, Pik3c2g, Pip4p2, Pithd1, Pklr, Pkmyt1, Pla1a, Pla2g12a, Pla2g2a, Pla2g4a, PLAC9A,
Plcb4, Plek2, Plekhb1, Plin2, Plk1, Plk4, Plpp2, Plpp3, Plvap, Plxnb1, Pmf1, Pmm1, Pnkd, Pno1, Poc1a, Podxl, Pola1, Pold1, Pold2, Pole, Pole2, Rpa2, Polr1d, Polr1f, Polr2g,
Polr3c, Polr3g, Pomgnt1, Pon3, Pop7, Poteml2, Ppan, Ppdpf, Ppfibp2, Ppia, Ppid, Ppih, Ppil1, Ppil3, Ppm1g, Ppp1r9b, Ppp2r2d, Pprc1, Pradc1, Prc1, Prelid3b, Prelp, Prickle1, Prim1, Prim2,
Prkab1, Prkcb, Prmt5, Prmt7, Prodh1, Prodh2, Prps1, Prps2, Prss23, Prss32, Prune2, Psat1, Psip1, Psma1, Psma2, Psma5, Psma6, Psma7, Psmb3, Psmb4, Psmb5, Psmb7, Psmb9, Psmc1, Psmc2,
Psmc3, Psmc3ip, Psmc4, Psmc5, Psmd1, Psmd12, Psmd13, Psmd14, Psmd2, Psmd3, Psmd4, Psmd5, Psmd6, Psmd7, Psme4, Psmg2, Psph, Ptgis, Ptgs1, Pth1r, Ptpn3, Ptprb, Ptprc, Ptprd, Ptprf,
Ptprj, Ptprs, Ptrh2, Ptrhd1, Pttg1, Pus1, Pus3, Pusl1, Pvr, Pxdc1, Pxdn, Pycr2, Qrsl1, R3hdm2, Rab40b, Racgap1, Rad18, Rad21, Rad51b, Rad51c, Rad54l, Ramp2, Rangap1, Rangrf, Raph1,
Rarres1, Rasl10a, Rbbp7, Rbbp8, Rbfa, Rbl1, Rbm14, Rbm5, Rbms3, Rbmxl1, Rbp7, Rcan1, Rcc2, Rdh11, Rdh5, Reck, Recql5, Reep4, Reln, Resp18, Rexo2, Rfc2, Rfc3, Rfc4, Rfc5,
Rfwd3, RGD1559600, Rgs2, Rgs3, Rhbdf1, Rhebl1, Rhob, Rhobtb1, Rin2, Riok2, Ripk4, Rnase4, Rnf125, Rnf144b, Rnf166, Rnf26, Rnps1, Rora, Rpa1, Rpa3, Rpf2, Rpl18, Rpl18a, Rpl23a, RPL31-PS25,
Rpl4, Rpl6, Rpp40, Rprm, Rps2-ps10, Rps5, Rps8, Rad1, Rrm1, Rrs1, RT1-CE5, RT1-S3, Rtn4ip1, Ruvbl2, Rxrg, S100g, S1pr1, Sack1d, Sae1, Sapcd2, Sardh, Sass6, Saxo6, Scoc, Sdc1,
Sdr42e1, Sec14l2, Sec16b, Selenoh, Selenop, Sema4a, Sema6a, Serbp1, Serpina6, Serpinb1a, Serpinb9, Serpine2, Sesn1, Sesn2, Setd4, Sez6, Sf3a3, Sfpq, Sgo1, Shcbp1, Sigirr, Siva1, Ska1, Ska3, Skil,
Slbp, Slc13a4, Slc16a6, Slc17a2, Slc19a2, Slc22a23, Slc22a4, Slc22a7, Slc22a8, Slc25a17, Slc25a23, Slc25a28, Slc26a1, Slc2a2, Slc2a5, Slc34a2, Slc35b3, Slc35e3, Slc38a2, Slc3a2, Slc41a3, Slc43a2, Slc5a1, Slc66a3, Slc68a1,
Slc6a12, Slc6a6, Slco1a4, Slco2b1, Slfn3, Sltm, Smarcc1, Smc2, Smc4, Smc5, Smchd1, Smg5, Smn1, Smoc1, Smpd3, SMS-PS, Smyd2, Snrpa, Snrpa1, Snrpb, Snrpd3, Snrpe, Snrpf, Snx10, Sod3,
Xdh, Sox4, Sox6, Sox7, Spag5, Spata13, Spc24, Spc25, Spdl1, Spring1, Srd5a3, Srpk1, Srsf1, Srsf2, Srsf6, Srxn1, Ssb, Ssrp1, St13, St8sia3, Stac3, Stard13, Steap3, Stil, Stip1,
Stk17b, Sulf2, Sult1b1, Suox, Sv2b, Syf2, Sync, Tacc1, Tacc3, Taf1, Taf6l, Tamm41, Tardbp, Tars3, Tatdn2, Tbc1d31, Tbl3, Tcf19, Tcp1, Tcp11l2, Tdp1, Tek, Telo2, Tent5c, Tfb1m,
Tgfa, Tgfbi, Thoc7, Thop1, Thyn1, Tie1, Timeless, Timm10b, Timm13, Timm17a, Timm21, Timm8a1, Timm9, Tk1, Tkt, Tle2, Tln2, Tlr8, Tm2d3, Tm7sf2, Tmbim7, Tmcc3, Tmed9, Tmem120a, Tmem140,
Tmem147, Tmem161b, Tmem163, TMEM167, Tmem184c, Tmem259, Tmem268, Tmem33, Tmem41a, Tmem50b, Tmpo, Tmtc1, Tnfaip3, Tnfaip8l1, Tnfrsf11b, Tnfrsf9, Tnfsf13, Tnxb, Tomm20, Tomm5, Tomm70, Top2a, Topbp1, Tpcn2, Tra2a,
Traf4, Traip, Trib1, Trim35, Trim37, Trim59, Trmt10a, Trmt2a, Trub1, Tsc22d1, Tsku, Tspo, Tspyl4, Tstd1, Ttc32, Ttc36, Ttk, Tuba4a, Tubb4b, Tubb5, Tubb6, Tubg1, Tubgcp2, Tulp3, Txnrd1,
Tyms, Ubac1, Ubap2, Ube2c, Ube2k, Ube2n, Ube2s, Ube2t, Uchl3, Uchl5, Ufd1, Ugdh, Uggt1, Ugt2a1, Ugt2b, Ugt2b1, Uhrf1, Umps, Upb1, Uqcc5, Urad, Usp1, Usp14, Usp2, Uxs1,
Vangl1, Vbp1, Vill, Vim, Vps36, Vrk1, Wasf1, Wdhd1, Wee1, Wnk1, Wsb1, Wwc3, Xiap, Xk, Xkr5, Xpnpep2, Xpo1, Xpo4, Xpot, Xrcc1, Xrcc2, Xrcc6, Xtbd1, Yars2, Ybx3,
Ypel3, Ythdf2, Ywhah, Zbtb4, Zdhhc2, Zeb2, Zfand2a, Zfp189, Zfp266, Zfp354a, Zfp367, Zfp36l1, Zfp385a, Zfp386, Zfp420, Zfp958l1, Zng1a, Znrf2, Zpr1, Zswim6, Zwilch, Zwint

Gene set: 24hr danazol
